Gene set: CPC011 PC3 6H-2-chloroadenosine-10.0
Species: Homo sapiens
Database: Enrichr library LINCS L1000 Chem Pert
Set type: genes differentially expressed after treatment with a drug or compound
Resource: https://clue.io/

Up-regulated or higher (80):
- PHKB (phosphorylase kinase regulatory subunit beta)
- CISD1 (CDGSH iron sulfur domain 1)
- COL1A1 (collagen type I alpha 1 chain)
- TANC2 (tetratricopeptide repeat, ankyrin repeat and coiled-coil containing 2)
- EN1 (engrailed homeobox 1)
- CNOT8 (CCR4-NOT transcription complex subunit 8)
- ASS1 (argininosuccinate synthase 1)
- GRIK1 (glutamate ionotropic receptor kainate type subunit 1)
- FERMT2 (FERM domain containing kindlin 2)
- ATP2B1 (ATPase plasma membrane Ca2+ transporting 1)
- HFE (homeostatic iron regulator)
- DBH (dopamine beta-hydroxylase)
- GTF2E2 (general transcription factor IIE subunit 2)
- PLEKHH3 (pleckstrin homology, MyTH4 and FERM domain containing H3)
- CA14 (carbonic anhydrase 14)
- EDEM3 (ER degradation enhancing alpha-mannosidase like protein 3)
- ZKSCAN5 (zinc finger with KRAB and SCAN domains 5)
- CCKBR (cholecystokinin B receptor)
- HUNK (hormonally up-regulated Neu-associated kinase)
- ANXA11 (annexin A11)
- ATF5 (activating transcription factor 5)
- GRID2 (glutamate ionotropic receptor delta type subunit 2)
- DDX28 (DEAD-box helicase 28)
- NRAS (NRAS proto-oncogene, GTPase)
- FBXO9 (F-box protein 9)
- ARHGAP33 (Rho GTPase activating protein 33)
- CASP1 (caspase 1)
- CD7 (CD7 molecule)
- HBB (hemoglobin subunit beta)
- CLDN7 (claudin 7)
- PKP3 (plakophilin 3)
- MNAT1 (MNAT1 component of CDK activating kinase)
- NOS3 (nitric oxide synthase 3)
- ATXN10 (ataxin 10)
- AP2S1 (adaptor related protein complex 2 subunit sigma 1)
- SLC27A3 (solute carrier family 27 member 3)
- ADH5 (alcohol dehydrogenase 5 (class III), chi polypeptide)
- NOS2 (nitric oxide synthase 2)
- EMC7 (ER membrane protein complex subunit 7)
- BTF3P11 (basic transcription factor 3 pseudogene 11)
- HLA-DRA (major histocompatibility complex, class II, DR alpha)
- PAGR1 (PAXIP1 associated glutamate rich protein 1)
- EPOR (erythropoietin receptor)
- CBLL1 (Cbl proto-oncogene like 1)
- BAHCC1 (BAH domain and coiled-coil containing 1)
- IFI44L (interferon induced protein 44 like)
- AGO2 (argonaute RISC catalytic component 2)
- TRPM3 (transient receptor potential cation channel subfamily M member 3)
- B9D2 (B9 domain containing 2)
- CEP72 (centrosomal protein 72)
- ZNF821 (zinc finger protein 821)
- IL27RA (interleukin 27 receptor subunit alpha)
- DTL (denticleless E3 ubiquitin protein ligase adapter)
- GAR1 (GAR1 ribonucleoprotein)
- APOOL (apolipoprotein O like)
- ATG9A (autophagy related 9A)
- CDH3 (cadherin 3)
- NR4A3 (nuclear receptor subfamily 4 group A member 3)
- CDC14A (cell division cycle 14A)
- TRIM13 (tripartite motif containing 13)
- CNOT3 (CCR4-NOT transcription complex subunit 3)
- ZNF83 (zinc finger protein 83)
- MARCHF6 (membrane associated ring-CH-type finger 6)
- ERG (ETS transcription factor ERG)
- CYP2W1 (cytochrome P450 family 2 subfamily W member 1)
- NOTCH2 (notch receptor 2)
- COL4A3 (collagen type IV alpha 3 chain)
- FAM149B1 (family with sequence similarity 149 member B1)
- AURKA (aurora kinase A)
- UBE2C (ubiquitin conjugating enzyme E2 C)
- ENTREP3 (endosomal transmembrane epsin interactor 3)
- ATP1A1 (ATPase Na+/K+ transporting subunit alpha 1)
- AMDHD2 (amidohydrolase domain containing 2)
- CROCC (ciliary rootlet coiled-coil, rootletin)
- PDE4DIP (phosphodiesterase 4D interacting protein)
- DDX31 (DEAD-box helicase 31)
- CORO1A (coronin 1A)
- MCM3 (minichromosome maintenance complex component 3)
- ARHGAP35 (Rho GTPase activating protein 35)
- ARHGAP28 (Rho GTPase activating protein 28)

Down-regulated or lower (44):
- ARID3B (AT-rich interaction domain 3B)
- MELK (maternal embryonic leucine zipper kinase)
- ANKRD12 (ankyrin repeat domain 12)
- ZNF586 (zinc finger protein 586)
- ABHD6 (abhydrolase domain containing 6, acylglycerol lipase)
- DENR (density regulated re-initiation and release factor)
- MPP3 (MAGUK p55 scaffold protein 3)
- HRH4 (histamine receptor H4)
- GFPT1 (glutamine--fructose-6-phosphate transaminase 1)
- GABBR1 (gamma-aminobutyric acid type B receptor subunit 1)
- TUBB6 (tubulin beta 6 class V)
- CYP4F11 (cytochrome P450 family 4 subfamily F member 11)
- COL10A1 (collagen type X alpha 1 chain)
- IGHM (immunoglobulin heavy constant mu)
- MTERF3 (mitochondrial transcription termination factor 3)
- ANGPT2 (angiopoietin 2)
- EML3 (EMAP like 3)
- CEP97 (centrosomal protein 97)
- CLN3 (CLN3 lysosomal/endosomal transmembrane protein, battenin)
- IL12A (interleukin 12A)
- KCNJ12 (potassium inwardly rectifying channel subfamily J member 12)
- ANK2 (ankyrin 2)
- DPF2 (double PHD fingers 2)
- B3GALT1 (beta-1,3-galactosyltransferase 1)
- ACTL8 (actin like 8)
- MAGI1 (membrane associated guanylate kinase, WW and PDZ domain containing 1)
- DICER1 (dicer 1, ribonuclease III)
- CENPC (centromere protein C)
- GNAS (GNAS complex locus)
- AIMP2 (aminoacyl tRNA synthetase complex interacting multifunctional protein 2)
- TMEM258 (transmembrane protein 258)
- TLCD3A (TLC domain containing 3A)
- COMT (catechol-O-methyltransferase)
- HSPH1 (heat shock protein family H (Hsp110) member 1)
- EP300 (EP300 lysine acetyltransferase)
- PHGDH (phosphoglycerate dehydrogenase)
- P4HA2 (prolyl 4-hydroxylase subunit alpha 2)
- BSPRY (B-box and SPRY domain containing)
- LHX1 (LIM homeobox 1)
- KNL1 (kinetochore scaffold 1)
- LYRM1 (LYR motif containing 1)
- CD81 (CD81 molecule)
- ABCF1 (ATP binding cassette subfamily F member 1)
- CYP2A7 (cytochrome P450 family 2 subfamily A member 7)
